# CPC006 HCT116 6H-BRD-K28907958-11.1

Organism: Homo sapiens
Source: Enrichr library LINCS L1000 Chem Pert
Set type: genes differentially expressed after treatment with a drug or compound
Resource: https://clue.io/

Up-regulated or higher (66):
- MRPL15 (mitochondrial ribosomal protein L15)
- TMEM106C (transmembrane protein 106C)
- NR1H2 (nuclear receptor subfamily 1 group H member 2)
- NR2F6 (nuclear receptor subfamily 2 group F member 6)
- JMJD7 (jumonji domain containing 7)
- NUBP2 (NUBP iron-sulfur cluster assembly factor 2, cytosolic)
- PMP22 (peripheral myelin protein 22)
- NOLC1 (nucleolar and coiled-body phosphoprotein 1)
- GNRHR (gonadotropin releasing hormone receptor)
- CMAS (cytidine monophosphate N-acetylneuraminic acid synthetase)
- EPS8 (EGFR pathway substrate 8, signaling adaptor)
- RARB (retinoic acid receptor beta)
- APMAP (adipocyte plasma membrane associated protein)
- CLCN7 (Cl-/H+ antiporter 7)
- CAST (calpastatin)
- PRKCI (protein kinase C iota)
- ANO10 (anoctamin 10)
- PPWD1 (peptidylprolyl isomerase domain and WD repeat containing 1)
- ADCY9 (adenylate cyclase 9)
- NRG1 (neuregulin 1)
- ADRA1A (adrenoceptor alpha 1A)
- HEBP1 (heme binding protein 1)
- CDC14B (cell division cycle 14B)
- CGA (glycoprotein hormones, alpha polypeptide)
- PNLIPRP2 (pancreatic lipase related protein 2 (gene/pseudogene))
- CACNA1D (calcium voltage-gated channel subunit alpha1 D)
- DNAI2 (dynein axonemal intermediate chain 2)
- TAF6 (TATA-box binding protein associated factor 6)
- NPAS2 (neuronal PAS domain protein 2)
- CLCNKB (chloride voltage-gated channel Kb)
- CAPZA2 (capping actin protein of muscle Z-line subunit alpha 2)
- ADH5 (alcohol dehydrogenase 5 (class III), chi polypeptide)
- ENPP1 (ectonucleotide pyrophosphatase/phosphodiesterase 1)
- GAPDH (glyceraldehyde-3-phosphate dehydrogenase)
- ARL6IP4 (ARF like GTPase 6 interacting protein 4)
- LMO4 (LIM domain only 4)
- ITGB3 (integrin subunit beta 3)
- HLTF (helicase like transcription factor)
- HTR5A (5-hydroxytryptamine receptor 5A)
- REX1BD (required for excision 1-B domain containing)
- NR3C1 (nuclear receptor subfamily 3 group C member 1)
- DDB2 (damage specific DNA binding protein 2)
- PPID (peptidylprolyl isomerase D)
- PATZ1 (POZ/BTB and AT hook containing zinc finger 1)
- NEUROG3 (neurogenin 3)
- DYNC1LI1 (dynein cytoplasmic 1 light intermediate chain 1)
- KIF5C (kinesin family member 5C)
- KBTBD11 (kelch repeat and BTB domain containing 11)
- POU3F2 (POU class 3 homeobox 2)
- ACKR4 (atypical chemokine receptor 4)
- RETREG2 (reticulophagy regulator family member 2)
- DRD1 (dopamine receptor D1)
- APOE (apolipoprotein E)
- GNL3L (G protein nucleolar 3 like)
- NPBWR2 (neuropeptides B and W receptor 2)
- IGFBP1 (insulin like growth factor binding protein 1)
- IL16 (interleukin 16)
- KDM4A (lysine demethylase 4A)
- MUSK (muscle associated receptor tyrosine kinase)
- UBQLN2 (ubiquilin 2)
- C6orf62 (chromosome 6 open reading frame 62)
- CDK18 (cyclin dependent kinase 18)
- COCH (cochlin)
- PCK2 (phosphoenolpyruvate carboxykinase 2, mitochondrial)
- HLF (HLF transcription factor, PAR bZIP family member)
- HSPG2 (heparan sulfate proteoglycan 2)

Down-regulated or lower (68):
ACO2, ADRB3, ANO2, AP1S1, AP3S2, ARHGDIB, ARL3, ASB1, ASPH, ATP5MJ, BABAM2, BCL2L10, BLCAP, CALML4, CAPNS1, CCR9, CCT8L2, CD47, CDKL5, CDX1, CHIC2, CIB2, CIC, CNTLN, COG7,
COPZ2, CTF1, DAXX, DENR, DTNB, EHD1, EID1, EIF4G1, ESRRA, FERMT2, GFI1B, GPR25, GRN, GSTZ1, HLA-DMA, IFNA2, IMPG1, KAT6A, KCNMA1, KYAT3, LAGE3, LINC01565, MTCL1, MYL9, NFATC4,
NPEPL1, NQO2, OXCT1, PKLR, PSME2, REEP4, RNH1, RREB1, RTF2, TFDP1, TIMM17B, ZC2HC1C, ZNF783, ZNF79, ZNF862, ZNHIT2, ZNHIT3, ZNHIT6
